Set: CPC006 PC3 24H-pi 103 hydrochloride-11.1
Species: Homo sapiens
Database: Enrichr library LINCS L1000 Chem Pert
Set type: genes differentially expressed after treatment with a drug or compound
Resource: https://clue.io/

Up-regulated or higher (98):
MRM2, JPT2, ACAN, GCLC, PNP, ALDOA, ZNF148, PLEKHH3, ATP1B1, TG, DPT, PRG4, CTNNAL1, NRG1, CASP6, CNOT3, PROM1, ALG12, HCCS, TCP11L1, DENR, AK2, ABR, ARHGEF17, ALDH9A1,
SLC25A46, POP4, DST, PRR14, FUBP1, ITPR1, ADM, KRT10, KCNK5, CLN5, CCDC6, ARHGAP25, NHLRC2, CA4, ATP2B1, ABCF2, H2BC8, BHLHE40, BRD3OS, CSF2, CRYZ, GZMH, NRTN, APOC1, NRSN2,
RAE1, CAPN10, CHRNG, TRIO, GRIK1, ENTREP3, QKI, TIPARP, AGK, CACNA1H, JAG2, EYA2, BMAL1, RAD50, ADAP1, IFI44L, PTGDR, PPP1CA, RELB, COMMD4, ATP8A1, DNAJC6, TAX1BP1, SMARCA4, NPRL3,
H3C3, GAR1, HDAC6, ARTN, GRM4, SUB1, KLHL9, MARS1, ITGB2, ALDH7A1, ALOX5AP, GZMK, ETV2, LMO4, TAF1A, CHAC1, CCNA2, GCG, CLIP1, CDC14A, DTX2, RTN3, APOE

Down-regulated or lower (100):
- ASNS (asparagine synthetase (glutamine-hydrolyzing))
- GFI1B (growth factor independent 1B transcriptional repressor)
- ADGRE3 (adhesion G protein-coupled receptor E3)
- ALOX12 (arachidonate 12-lipoxygenase, 12S type)
- DICER1 (dicer 1, ribonuclease III)
- ARHGAP26 (Rho GTPase activating protein 26)
- SATB1 (SATB homeobox 1)
- ASS1 (argininosuccinate synthase 1)
- ATF1 (activating transcription factor 1)
- CNOT2 (CCR4-NOT transcription complex subunit 2)
- FXR2 (FMR1 autosomal homolog 2)
- EIF4ENIF1 (eukaryotic translation initiation factor 4E nuclear import factor 1)
- FXYD3 (FXYD domain containing ion transport regulator 3)
- CPEB1 (cytoplasmic polyadenylation element binding protein 1)
- CYP2C9 (cytochrome P450 family 2 subfamily C member 9)
- CHRNA4 (cholinergic receptor nicotinic alpha 4 subunit)
- CASK (calcium/calmodulin dependent serine protein kinase)
- C19orf53 (chromosome 19 open reading frame 53)
- APP (amyloid beta precursor protein)
- MBTPS1 (membrane bound transcription factor peptidase, site 1)
- GRID2 (glutamate ionotropic receptor delta type subunit 2)
- ARAP3 (ArfGAP with RhoGAP domain, ankyrin repeat and PH domain 3)
- DYRK1B (dual specificity tyrosine phosphorylation regulated kinase 1B)
- HGFAC (HGF activator)
- ARL1 (ARF like GTPase 1)
- GARS1 (glycyl-tRNA synthetase 1)
- C2 (complement C2)
- APC2 (APC regulator of Wnt signaling pathway 2)
- PTPRC (protein tyrosine phosphatase receptor type C)
- MSH6 (mutS homolog 6)
- NOP14-AS1 (NOP14 antisense RNA 1)
- NENF (neudesin neurotrophic factor)
- FXR1 (FMR1 autosomal homolog 1)
- IKBKE (inhibitor of nuclear factor kappa B kinase subunit epsilon)
- GGTLC2 (gamma-glutamyltransferase light chain 2)
- DNPH1 (2'-deoxynucleoside 5'-phosphate N-hydrolase 1)
- RALGDS (ral guanine nucleotide dissociation stimulator)
- GPLD1 (glycosylphosphatidylinositol specific phospholipase D1)
- ATP6V1A (ATPase H+ transporting V1 subunit A)
- GPX7 (glutathione peroxidase 7)
- FPGT (fucose-1-phosphate guanylyltransferase)
- GIP (gastric inhibitory polypeptide)
- PPP1R13B (protein phosphatase 1 regulatory subunit 13B)
- TIMELESS (timeless circadian regulator)
- ANP32A (acidic nuclear phosphoprotein 32 family member A)
- FERMT2 (FERM domain containing kindlin 2)
- DYNLL1 (dynein light chain LC8-type 1)
- CTTN (cortactin)
- BCL6 (BCL6 transcription repressor)
- EED (embryonic ectoderm development)
- SINHCAF (SIN3-HDAC complex associated factor)
- HNRNPH3 (heterogeneous nuclear ribonucleoprotein H3)
- ALOX12B (arachidonate 12-lipoxygenase, 12R type)
- APC (APC regulator of Wnt signaling pathway)
- GUCY1A2 (guanylate cyclase 1 soluble subunit alpha 2)
- POLD4 (DNA polymerase delta 4, accessory subunit)
- CROCC (ciliary rootlet coiled-coil, rootletin)
- GABRG2 (gamma-aminobutyric acid type A receptor subunit gamma2)
- USP7 (ubiquitin specific peptidase 7)
- ACTR5 (actin related protein 5)
- ASTN1 (astrotactin 1)
- ASRGL1 (asparaginase and isoaspartyl peptidase 1)
- ME2 (malic enzyme 2)
- ATP6V1D (ATPase H+ transporting V1 subunit D)
- ALAD (aminolevulinate dehydratase)
- CLDN7 (claudin 7)
- ABHD8 (abhydrolase domain containing 8)
- ADCY1 (adenylate cyclase 1)
- TOR1A (torsin family 1 member A)
- GRN (granulin precursor)
- SACK1E (scaffolding CK1 anchoring protein E)
- DDX6 (DEAD-box helicase 6)
- FBLN5 (fibulin 5)
- CDK7 (cyclin dependent kinase 7)
- COASY (Coenzyme A synthase)
- GAPDH (glyceraldehyde-3-phosphate dehydrogenase)
- CDHR1 (cadherin related family member 1)
- ADAM5 (ADAM metallopeptidase domain 5 (pseudogene))
- SMC4 (structural maintenance of chromosomes 4)
- MICALL1 (MICAL like 1)
- H2AC6 (H2A clustered histone 6)
- CALML4 (calmodulin like 4)
- TENT4A (terminal nucleotidyltransferase 4A)
- ATP8B4 (ATPase phospholipid transporting 8B4 (putative))
- CDC16 (cell division cycle 16)
- FOLH1 (folate hydrolase 1)
- AMH (anti-Mullerian hormone)
- ANKLE2 (ankyrin repeat and LEM domain containing 2)
- CD86 (CD86 molecule)
- EIF4EBP1 (eukaryotic translation initiation factor 4E binding protein 1)
- ANKHD1 (ankyrin repeat and KH domain containing 1)
- DPY19L2P2 (DPY19L2 pseudogene 2)
- TRAM2 (translocation associated membrane protein 2)
- CDKL5 (cyclin dependent kinase like 5)
- ANXA5 (annexin A5)
- CFLAR (CASP8 and FADD like apoptosis regulator)
- IL1B (interleukin 1 beta)
- DLX4 (distal-less homeobox 4)
- LAGE3 (L antigen family member 3)
- UBE3B (ubiquitin protein ligase E3B)
